Betamethasone dipropionate_AN3 CA
Homo sapiens, Harmonizome dataset Tahoe Therapeutics Tahoe 100M Perturbation Atlas

Betamethasone dipropionate perturbation in AN3 CA cell line (Tahoe Therapeutics)

Set type: drug perturbation
Association: gene-drug perturbation associations by differential expression of gene following drug perturbation
Measurement: gene expression by RNA-seq

Increased expression (100):
MEST, PDE4D, VEGFA, MEOX2, ZNF292, RPL3, GSE1, ARHGAP21, EEF2, HNRNPA1, KIF11, OLA1, BIRC6, PRELID2, CCNL1, ZBTB20, PDE4B, PBX3, CSNK1A1, BCKDHB, HOXA3, RAD51B, FUT8, BOC, COL4A5,
NFIA, ZNF608, PDGFC, PTEN, SRRM2, PNN, BCAS3, FTH1, GTF2I, GPC6, ETNK1, PDE10A, PCBP2, LSM14A, ARHGEF12, ARID1B, PDS5A, VPS54, FGD4, TTBK2, RNF145, DBN1, NUDCD3, SH3PXD2A, SFPQ,
FGFR2, YWHAQ, ARID1A, TNKS2, RPS18, TOP1, PRRC2C, PIK3R1, ANKS1B, GAPVD1, NPM1, FAM219A, EPB41L2, RABGAP1, PRKG1, INPP4B, SRP54, CNOT4, SMC1A, HEATR1, ALDH1A2, TBK1, CABIN1, KDM1A, IGF2,
DYNC2H1, NDFIP1, CKAP5, TNRC6A, VPS13A, N4BP1, PSMD11, SF1, SPTAN1, CEP192, HYOU1, MYH9, NCAPG2, PPA2, GPBP1L1, HNRNPA3, PELI1, SNRNP70, ZMYM2, MACF1, ATXN2L, DIAPH3, NLN, MLEC, KDM6A

Decreased expression (100):
- VIM (vimentin)
- GAPDH (glyceraldehyde-3-phosphate dehydrogenase)
- PTMA (prothymosin alpha)
- SOX4 (SRY-box transcription factor 4)
- RPLP1 (ribosomal protein lateral stalk subunit P1)
- HSPA5 (heat shock protein family A (Hsp70) member 5)
- IER3 (immediate early response 3)
- RPS6 (ribosomal protein S6)
- MGP (matrix Gla protein)
- PEG10 (paternally expressed 10)
- TMSB10 (thymosin beta 10)
- ACTG1 (actin gamma 1)
- RPS8 (ribosomal protein S8)
- RPL34 (ribosomal protein L34)
- RPS24 (ribosomal protein S24)
- CADM2 (cell adhesion molecule 2)
- HSP90AA1 (heat shock protein 90 alpha family class A member 1)
- TPT1 (tumor protein, translationally-controlled 1)
- TMSB4X (thymosin beta 4 X-linked)
- RPL35A (ribosomal protein L35a)
- RPLP2 (ribosomal protein lateral stalk subunit P2)
- RPS23 (ribosomal protein S23)
- FTL (ferritin light chain)
- RACK1 (receptor for activated C kinase 1)
- RPS13 (ribosomal protein S13)
- SCD (stearoyl-CoA desaturase)
- RPS19 (ribosomal protein S19)
- CANX (calnexin)
- RPS27A (ribosomal protein S27a)
- FGFR1 (fibroblast growth factor receptor 1)
- RPS11 (ribosomal protein S11)
- RPL12 (ribosomal protein L12)
- RPL31 (ribosomal protein L31)
- RPL37 (ribosomal protein L37)
- YWHAE (tyrosine 3-monooxygenase/tryptophan 5-monooxygenase activation protein epsilon)
- RPS5 (ribosomal protein S5)
- RPS25 (ribosomal protein S25)
- ARL6IP1 (ARL6 interacting reticulophagy regulator 1)
- RPLP0 (ribosomal protein lateral stalk subunit P0)
- YWHAZ (tyrosine 3-monooxygenase/tryptophan 5-monooxygenase activation protein zeta)
- TEAD1 (TEA domain transcription factor 1)
- RAB7A (RAB7A, member RAS oncogene family)
- HMGB1 (high mobility group box 1)
- TRIO (trio Rho guanine nucleotide exchange factor)
- RPL8 (ribosomal protein L8)
- WSB1 (WD repeat and SOCS box containing 1)
- RPL19 (ribosomal protein L19)
- SLC38A2 (solute carrier family 38 member 2)
- MYOF (myoferlin)
- TPI1 (triosephosphate isomerase 1)
- RPS15 (ribosomal protein S15)
- RSL1D1 (ribosomal L1 domain containing 1)
- RPL32 (ribosomal protein L32)
- RPL5 (ribosomal protein L5)
- RPL7A (ribosomal protein L7a)
- ERC2 (ELKS/RAB6-interacting/CAST family member 2)
- GNB1 (G protein subunit beta 1)
- KDM5B (lysine demethylase 5B)
- CSDE1 (cold shock domain containing E1)
- RPL23 (ribosomal protein L23)
- RPL11 (ribosomal protein L11)
- RPL10A (ribosomal protein L10a)
- FBXO11 (F-box protein 11)
- RBPJ (recombination signal binding protein for immunoglobulin kappa J region)
- RPL38 (ribosomal protein L38)
- RPS17 (ribosomal protein S17)
- RPL7 (ribosomal protein L7)
- RPS12 (ribosomal protein S12)
- CCNI (cyclin I)
- SEPTIN11 (septin 11)
- S100A9 (S100 calcium binding protein A9)
- PGK1 (phosphoglycerate kinase 1)
- ITGB1 (integrin subunit beta 1)
- HNRNPK (heterogeneous nuclear ribonucleoprotein K)
- EIF4A1 (eukaryotic translation initiation factor 4A1)
- ENO1 (enolase 1)
- SFTPA2 (surfactant protein A2)
- RPS3 (ribosomal protein S3)
- JMJD1C (jumonji domain containing 1C)
- RPL30 (ribosomal protein L30)
- RPS21 (ribosomal protein S21)
- ARID4B (AT-rich interaction domain 4B)
- BAZ1A (bromodomain adjacent to zinc finger domain 1A)
- RLF (RLF zinc finger)
- RPS10 (ribosomal protein S10)
- MTHFD1L (methylenetetrahydrofolate dehydrogenase (NADP+ dependent) 1 like)
- CD55 (CD55 molecule (Cromer blood group))
- RPL4 (ribosomal protein L4)
- ERO1A (endoplasmic reticulum oxidoreductase 1 alpha)
- RPL18 (ribosomal protein L18)
- RPL28 (ribosomal protein L28)
- HSP90AB1 (heat shock protein 90 alpha family class B member 1)
- RPL26 (ribosomal protein L26)
- BNIP3 (BCL2 interacting protein 3)
- BCOR (BCL6 corepressor)
- FNDC3B (fibronectin type III domain containing 3B)
- EIF1 (eukaryotic translation initiation factor 1)
- RPS14 (ribosomal protein S14)
- UBC (ubiquitin C)
- RAB1A (RAB1A, member RAS oncogene family)
